Gly-His-Lys-6570
Homo sapiens, Harmonizome dataset CMAP Signatures of Differentially Expressed Genes for Small Molecules

Set type: small molecule perturbation
Association: gene-small molecule associations by differential expression of gene following small molecule perturbation
Measurement: gene expression by microarray

Increased expression (100):
RAB3B, GULP1, RPS6KA6, MBTPS1, ITPR3, C6orf62, ABCC3, MAGEF1, CCN3, PDCD4, COMMD10, GABPA, LSM4, RBFOX2, PRR3, UBE4B, F8, SH2D4A, RUNX1-IT1, FZD8, GAPDH, GNL3L, NMD3, CDK2, MSH6,
MED6, MAT2A, BLTP3B, SEC23A, GLS, ZNF148, RFC5, H2AX, HERC4, GALK2, PSEN1, LRRC61, PLAU, NOTCH2, CRK, TSC2, PRPF4, SERPIND1, TSPAN4, USP34, KATNB1, TAB2, SENP3, SYPL1, ACTB,
HSP90AB1, CLIP1, GDI2, SUPT20H, RBBP4, PPIF, TMEM230, ENO1, F2RL1, BMPR1A, GANAB, KLHDC3, TAGLN2, FH, CALU, PRKDC, DBT, MAP4, POLR2E, GPHN, FUS, UBE2N, OCRL, POMT2, STIP1,
PLEC, GLUD2, SPAG9, RAC2, EIF5A, AP1S1, TSKU, SLC16A3, RNF24, MPZL1, PSAT1, AP1AR, P2RX4, AP2A2, TEDC2, PAPOLA, ASAP1, ZNF227, GDE1, GRPR, PRNP, TLK2, SKA1, OTUB2, YWHAZ

Decreased expression (97):
- OR7E156P (olfactory receptor family 7 subfamily E member 156 pseudogene)
- GCNT2 (glucosaminyl (N-acetyl) transferase 2 (I blood group))
- STX17 (syntaxin 17)
- TRAF2 (TNF receptor associated factor 2)
- TNFRSF8 (TNF receptor superfamily member 8)
- POLL (DNA polymerase lambda)
- ZNF205 (zinc finger protein 205)
- LRRK1 (leucine rich repeat kinase 1)
- CNKSR2 (connector enhancer of kinase suppressor of Ras 2)
- RNASEL (ribonuclease L)
- RAB3A (RAB3A, member RAS oncogene family)
- CHKB (choline kinase beta)
- DSPP (dentin sialophosphoprotein)
- SMR3A (submaxillary gland androgen regulated protein 3A)
- GRTP1 (growth hormone regulated TBC protein 1)
- PMCHL1 (pro-melanin concentrating hormone like 1 (pseudogene))
- BATF3 (basic leucine zipper ATF-like transcription factor 3)
- XYLT2 (xylosyltransferase 2)
- ZDHHC11 (zDHHC palmitoyltransferase 11)
- MILR1 (mast cell immunoglobulin like receptor 1)
- NDE1 (nudE neurodevelopment protein 1)
- PDE12 (phosphodiesterase 12)
- PMCH (pro-melanin concentrating hormone)
- MBTD1 (mbt domain containing 1)
- SIRT2 (sirtuin 2)
- NFKBIL1 (NFKB inhibitor like 1)
- SLC5A5 (solute carrier family 5 member 5)
- P2RY6 (pyrimidinergic receptor P2Y6)
- RPL23AP32 (ribosomal protein L23a pseudogene 32)
- IL37 (interleukin 37)
- PODNL1 (podocan like 1)
- NIPAL2 (NIPA like domain containing 2)
- BBC3 (BCL2 binding component 3)
- PCYT2 (phosphate cytidylyltransferase 2, ethanolamine)
- RPRM (reprimo, TP53 dependent G2 arrest mediator homolog)
- SLITRK5 (SLIT and NTRK like family member 5)
- KBTBD4 (kelch repeat and BTB domain containing 4)
- ZNF639 (zinc finger protein 639)
- STARD5 (StAR related lipid transfer domain containing 5)
- ACAD10 (acyl-CoA dehydrogenase family member 10)
- H1-4 (H1.4 linker histone, cluster member)
- NOTCH4 (notch receptor 4)
- SPRR2B (small proline rich protein 2B)
- TNFSF12 (TNF superfamily member 12)
- CXCR2 (C-X-C motif chemokine receptor 2)
- HYI (hydroxypyruvate isomerase (putative))
- PCDH12 (protocadherin 12)
- NDP (norrin cystine knot growth factor NDP)
- SLC34A2 (solute carrier family 34 member 2)
- SEMA4D (semaphorin 4D)
- HOXC4 (homeobox C4)
- CST4 (cystatin S)
- MNX1 (motor neuron and pancreas homeobox 1)
- FCHO1 (FCH and mu domain containing endocytic adaptor 1)
- H4C3 (H4 clustered histone 3)
- SH2D2A (SH2 domain containing 2A)
- ZNF528 (zinc finger protein 528)
- H1-3 (H1.3 linker histone, cluster member)
- COBL (cordon-bleu WH2 repeat protein)
- TGFBRAP1 (transforming growth factor beta receptor associated protein 1)
- PSG4 (pregnancy specific beta-1-glycoprotein 4)
- ME3 (malic enzyme 3)
- RAB36 (RAB36, member RAS oncogene family)
- OR1D2 (olfactory receptor family 1 subfamily D member 2)
- KPTN (kaptin, actin binding protein)
- MMRN2 (multimerin 2)
- CDADC1 (cytidine and dCMP deaminase domain containing 1)
- FAAP24 (FA core complex associated protein 24)
- DMBT1 (deleted in malignant brain tumors 1)
- IL1RAPL2 (interleukin 1 receptor accessory protein like 2)
- RNF125 (ring finger protein 125)
- CHST11 (carbohydrate sulfotransferase 11)
- PBLD (phenazine biosynthesis like protein domain containing)
- FCGR2A (Fc gamma receptor IIa)
- KLHL25 (kelch like family member 25)
- IGFLR1 (IGF like family receptor 1)
- ITPKC (inositol-trisphosphate 3-kinase C)
- UNC13A (unc-13 homolog A)
- TFAP4 (transcription factor AP-4)
- THAP7 (THAP domain containing 7)
- SPOUT1 (SPOUT domain containing methyltransferase 1)
- UBQLN4 (ubiquilin 4)
- CYP27A1 (cytochrome P450 family 27 subfamily A member 1)
- TANC2 (tetratricopeptide repeat, ankyrin repeat and coiled-coil containing 2)
- SCD5 (stearoyl-CoA desaturase 5)
- JHY (junctional cadherin complex regulator)
- C1QTNF3 (C1q and TNF related 3)
- ZNF668 (zinc finger protein 668)
- MYO15A (myosin XVA)
- NPIPB15 (nuclear pore complex interacting protein family member B15)
- ZBTB22 (zinc finger and BTB domain containing 22)
- CLSPN (claspin)
- SUZ12P1 (SUZ12 pseudogene 1)
- RNF126P1 (ring finger protein 126 pseudogene 1)
- PARM1 (prostate androgen-regulated mucin-like protein 1)
- SPTBN2 (spectrin beta, non-erythrocytic 2)
- SARS2 (seryl-tRNA synthetase 2, mitochondrial)
